# EGFR CPC011 A549 6H:BRD-K52662033-001-15-8:10

Organism: Homo sapiens
Source: KEA3, L1000FWD kinase drug targets library
Content: genes that change under drugs that target the kinase (L1000)

Genes (467):
MAGEA6, NEFL, IGFBP4, LGALS8, INHBB, PTPRC, PODXL, DUSP22, CAV1, CCL5, ANXA2P2, NSG1, NINJ2, ZBTB16, THBD, KRT16, ZFP36L2, GLDC, RGS5, PLAT, FIS1, COL15A1, CA2, EIF1, MAP4K4,
TMEM164, S100A8, ITM2A, CKS1B, CCL19, ITM2C, IFI27, CREB1, CALCA, FAIM, NAMPT, MEF2A, CXCL14, GNAI1, AKR1C3, PDGFRA, F8, AP2B1, IL1R2, IDO1, ENPP2, PSMA7, NGRN, ELAVL1, FMOD,
MAGEA3, ALDH2, S100A9, GOLGA8A, RPA3, SPARCL1, TXNL4B, SLC5A3, SLC27A2, NR2F2, SERPINA1, KRT17, TOR1AIP1, SRSF7, HPRT1, FZD6, SCD, VCAM1, FABP1, ACTN2, PLEK, TFPI, MICB, FILIP1L, HAVCR1,
COL8A2, SORL1, CDKN2A, SERPINB9, TOB2, TMEM45A, MAPKAPK5, CRELD2, ALDH1B1, DTX4, KRT6B, HEATR1, MMP11, SCN3A, MOK, MYD88, AMIGO2, EDNRA, ASPN, PPAT, RAPGEF5, SHTN1, TNFSF10, PIM1, LGALS3BP,
TCF7L2, WFDC2, BCL11A, WARS1, ALCAM, CLDN8, FAM13A, GPA33, LPL, RDX, CCN5, FRZB, OLFM1, CAVIN2, LDLR, HLA-DQB1, TFDP2, ADAMTS1, GAS7, SHC1, CD36, CYBA, ARPP19, PIH1D1, ZFP36L1,
KRT19, KDM6B, PIK3C2B, SRSF11, EZR, FKBP11, TIMM22, TRIM2, KCNJ16, UPP1, LIMCH1, CD24, ANPEP, GGH, NPTX2, CNN3, ALDH1A3, S100A2, FSCN1, RBMS1, GRN, KLK11, GSPT2, GBP1, SLC27A3,
RHOBTB3, HPGD, LYPD3, STC1, IQGAP1, ITGA6, CMAHP, GADD45B, SIM2, GPC4, CRISPLD2, CDC42EP4, MARCHF6, VNN1, CDH2, FGFR4, ZMAT3, PDLIM3, ZBTB18, PDZK1, FOS, SERPINB1, ADGRF5, CHST2, TNC,
HLA-DRA, ABLIM1, CDH6, TLCD3A, SH3TC1, SLC26A3, RNF128, HS3ST1, MAGEA12, NR4A2, SLC43A3, SCGB2A2, KLF5, ARAP2, IFIT2, DUSP5, ATP6V1G1, LGALS3, CAPN2, ACKR3, BTG2, CHGB, PERP, CEACAM7, SLC16A3,
KDM5B, HSD17B11, VWF, GIMAP4, DYRK2, A2M, CSNK1A1, SPINK1, MTSS1, NOVA1, LPAR1, SYNCRIP, STAT1, CDC42, DCBLD2, CHI3L1, CLIC3, INSIG1, FOLR1, PCDH9, CXADR, VDR, FERMT2, FXYD6, ELP1,
ACSL5, CXCL10, DUSP7, FASN, FDPS, E2F2, COBL, AHNAK, SMARCC1, TM9SF3, NOC3L, PYCARD, SRPX, HS2ST1, FABP7, CEP55, CLCA4, ZBTB1, MEG3, VGLL4, CXCL1, MEF2C, GASK1B, GUCY1B1, YWHAE,
GTF2H2B, CYP2A6, DNAJC6, ASS1, GDPD5, GPRC5A, NLGN4X, TGFBI, CILP, GPX3, CD58, CD44, HBB, YTHDF1, MRPS16, CTNND1, RB1, SLCO3A1, EGR1, MET, SLC38A2, ID3, COL11A1, IGKC, FKBP5,
SOX9, RGS2, NUP107, TGFBR2, BST2, GUSB, MREG, PID1, HBD, EIF1AY, ITGA4, MYBPC1, HNMT, CAT, KDELR2, KRT13, HGF, CCNG1, DHRS7, GUCY1A1, CD52, TKTL1, BLM, KCNN4, PDLIM1,
OLR1, ACAA1, GZMA, TRIM38, LAMB3, PDIA5, PLEKHB1, RGS4, MMP9, OLFM4, FZD10, SLC15A2, OSBPL10, NRN1, ABAT, H1-2, ORC1, FAM107A, FABP4, CHST1, MARCKS, DNTT, MANF, PHLDA1, SC5D,
PIGB, SCNN1A, PPFIBP2, ZNF589, SERPINE2, CAV2, P4HTM, WAC, PEG3, APOA1, PTN, CDC25A, GATM, NR4A1, TMEM47, TMC5, APOA2, CXCL5, COL1A1, STC2, COL1A2, NFIB, MSRA, SPINT1, POU2AF1,
MECOM, MYH10, ID1, TSPYL1, KIAA0753, IGFBP7, YEATS4, POLR1C, ARID5B, CXCL11, MYH11, CLTB, TNS3, H2AZ2, SLC26A2, COL10A1, FBLN1, CLU, G3BP1, PIK3R1, GREM1, F2RL1, AGPAT5, SLC38A1, PCK1,
ID2, EXT1, ROBO1, ISOC1, GRB7, CDC20, CRYAB, SNCAIP, PSD3, CHPT1, TUBB2B, SNAI2, THBS1, DKK1, ATP5IF1, SHB, PRSS12, ECPAS, KCNJ15, VASH1, CLCA2, TM4SF1, ZNF83, LOXL1, LGALS2,
SOX10, CDCA4, SERPINB2, TIA1, LXN, SH3BGRL3, ASCL1, RPS5, FGG, KRT23, COQ9, ZIC1, RNASET2, HOXB2, S100A10, SULF1, BAX, CYB5A, SLCO2A1, HLA-DQB2, TLE2, RFNG, SLC39A8, CCNE2, AGA,
VDAC1, KRT4, HOXB7, ACAT2, SLC4A4, ADORA2B, CBS, PCCB, PLCB1, PTP4A2, NRCAM, IFNGR2, SORBS2, ATP11B, IDH3A, TMSB15A, HNRNPH1, DCUN1D4, HLA-DPA1, CAST, TFAP2A, PLA2G2A, CRABP2, ATP13A3, ODC1,
MEOX1, PKIG, PDE4B, HOXB6, GOLGA8H, CACNA1A, EVI2B, SORD, ARNT2, SOX11, IL6ST, PPIF, SCGB1A1, PVALB, ITIH5, PTPRK, NCOA4
